Organism: Homo sapiens
Source: Harmonizome dataset Tahoe Therapeutics Tahoe 100M Perturbation Atlas
Set type: drug perturbation
Association: gene-drug perturbation associations by differential expression of gene following drug perturbation
Measurement: gene expression by RNA-seq

Increased expression (100):
- KRT8 (keratin 8)
- CEMIP (cell migration inducing hyaluronidase 1)
- KRT18 (keratin 18)
- HSP90B1 (heat shock protein 90 beta family member 1)
- EEF2 (eukaryotic translation elongation factor 2)
- FAT1 (FAT atypical cadherin 1)
- CALR (calreticulin)
- TMSB10 (thymosin beta 10)
- PTMA (prothymosin alpha)
- LOC112694756 (uncharaterized LOC112694756)
- SRRM2 (serine/arginine repetitive matrix 2)
- TPT1 (tumor protein, translationally-controlled 1)
- MYH9 (myosin heavy chain 9)
- MT2A (metallothionein 2A)
- LDHA (lactate dehydrogenase A)
- ACTG1 (actin gamma 1)
- KCNK1 (potassium two pore domain channel subfamily K member 1)
- RPL3 (ribosomal protein L3)
- TNS4 (tensin 4)
- SLC12A2 (solute carrier family 12 member 2)
- PDIA4 (protein disulfide isomerase family A member 4)
- MT1E (metallothionein 1E)
- NUMA1 (nuclear mitotic apparatus protein 1)
- MPRIP (myosin phosphatase Rho interacting protein)
- EEF1G (eukaryotic translation elongation factor 1 gamma)
- ST3GAL1 (ST3 beta-galactoside alpha-2,3-sialyltransferase 1)
- HNRNPA1 (heterogeneous nuclear ribonucleoprotein A1)
- SEL1L (SEL1L adaptor subunit of SYVN1 ubiquitin ligase)
- MACF1 (microtubule actin crosslinking factor 1)
- RPS27A (ribosomal protein S27a)
- TMSB4X (thymosin beta 4 X-linked)
- SAMD5 (sterile alpha motif domain containing 5)
- ASPH (aspartate beta-hydroxylase)
- ATP1B1 (ATPase Na+/K+ transporting subunit beta 1)
- TNIP1 (TNFAIP3 interacting protein 1)
- HSPA8 (heat shock protein family A (Hsp70) member 8)
- SPTBN1 (spectrin beta, non-erythrocytic 1)
- ABHD2 (abhydrolase domain containing 2, acylglycerol lipase)
- ENO1 (enolase 1)
- TMEM45B (transmembrane protein 45B)
- SLC2A1 (solute carrier family 2 member 1)
- RPL37 (ribosomal protein L37)
- VEGFA (vascular endothelial growth factor A)
- TUBA1B (tubulin alpha 1b)
- MYL6 (myosin light chain 6)
- GMDS (GDP-mannose 4,6-dehydratase)
- NONO (non-POU domain containing octamer binding)
- KLF3 (KLF transcription factor 3)
- HNRNPA2B1 (heterogeneous nuclear ribonucleoprotein A2/B1)
- MYO1E (myosin IE)
- S100A6 (S100 calcium binding protein A6)
- RPL15 (ribosomal protein L15)
- FTL (ferritin light chain)
- MINK1 (misshapen like kinase 1)
- RPL35A (ribosomal protein L35a)
- CD9 (CD9 molecule)
- RAD51B (RAD51 paralog B)
- CMIP (c-Maf inducing protein)
- EPHB2 (EPH receptor B2)
- NCOR2 (nuclear receptor corepressor 2)
- EEF1A1 (eukaryotic translation elongation factor 1 alpha 1)
- MYH14 (myosin heavy chain 14)
- SH3D19 (SH3 domain containing 19)
- RPL9 (ribosomal protein L9)
- MT1X (metallothionein 1X)
- GUK1 (guanylate kinase 1)
- SRP14 (signal recognition particle 14)
- MLEC (malectin)
- GIGYF2 (GRB10 interacting GYF protein 2)
- RPL23 (ribosomal protein L23)
- KMT2D (lysine methyltransferase 2D)
- MYO5B (myosin VB)
- TRIO (trio Rho guanine nucleotide exchange factor)
- RPS12 (ribosomal protein S12)
- OCIAD2 (OCIA domain containing 2)
- HYOU1 (hypoxia up-regulated 1)
- PDZD8 (PDZ domain containing 8)
- TPM3 (tropomyosin 3)
- BNIP3 (BCL2 interacting protein 3)
- NEBL (nebulette)
- SPON1 (spondin 1)
- ZFP36L2 (ZFP36 like 2 zinc finger CCCH-type)
- SOX9 (SRY-box transcription factor 9)
- RPS3 (ribosomal protein S3)
- RRM2 (ribonucleotide reductase regulatory subunit M2)
- PRELID3B (PRELI domain containing 3B)
- RPS17 (ribosomal protein S17)
- CPNE1 (copine 1)
- B4GALNT3 (beta-1,4-N-acetyl-galactosaminyltransferase 3)
- PDE4D (phosphodiesterase 4D)
- SUPT6H (SPT6 homolog, histone chaperone and transcription elongation factor)
- PPP3CA (protein phosphatase 3 catalytic subunit alpha)
- GPR39 (G protein-coupled receptor 39)
- SRSF4 (serine and arginine rich splicing factor 4)
- ITGA2 (integrin subunit alpha 2)
- RPL7 (ribosomal protein L7)
- BMP4 (bone morphogenetic protein 4)
- P4HB (prolyl 4-hydroxylase subunit beta)
- TEAD1 (TEA domain transcription factor 1)
- RPL27 (ribosomal protein L27)

Decreased expression (100):
- GAPDH (glyceraldehyde-3-phosphate dehydrogenase)
- HSPA5 (heat shock protein family A (Hsp70) member 5)
- TXNIP (thioredoxin interacting protein)
- NDRG1 (N-myc downstream regulated 1)
- GOLGA4 (golgin A4)
- MUC6 (mucin 6, oligomeric mucus/gel-forming (gene/pseudogene))
- HSPD1 (heat shock protein family D (Hsp60) member 1)
- MDM2 (MDM2 proto-oncogene)
- TNFRSF10B (TNF receptor superfamily member 10b)
- SLC7A11 (solute carrier family 7 member 11)
- FAM13A (family with sequence similarity 13 member A)
- PABPC1 (poly(A) binding protein cytoplasmic 1)
- RBPJ (recombination signal binding protein for immunoglobulin kappa J region)
- MUC5AC (mucin 5AC, oligomeric mucus/gel-forming)
- RPS6 (ribosomal protein S6)
- EREG (epiregulin)
- GPRC5A (G protein-coupled receptor class C group 5 member A)
- FBXW7 (F-box and WD repeat domain containing 7)
- RBM39 (RNA binding motif protein 39)
- HSP90AA1 (heat shock protein 90 alpha family class A member 1)
- MED13L (mediator complex subunit 13L)
- BIRC6 (baculoviral IAP repeat containing 6)
- TAF1D (TATA-box binding protein associated factor, RNA polymerase I subunit D)
- GPHN (gephyrin)
- P4HA1 (prolyl 4-hydroxylase subunit alpha 1)
- UBA6 (ubiquitin like modifier activating enzyme 6)
- IARS1 (isoleucyl-tRNA synthetase 1)
- NCOR1 (nuclear receptor corepressor 1)
- WDR45B (WD repeat domain 45B)
- H1-0 (H1.0 linker histone)
- HMGA1 (high mobility group AT-hook 1)
- ZNF292 (zinc finger protein 292)
- RAB1A (RAB1A, member RAS oncogene family)
- EZR (ezrin)
- PNISR (PNN interacting serine and arginine rich protein)
- RAP1B (RAP1B, member of RAS oncogene family)
- NPSR1 (neuropeptide S receptor 1)
- SEC31A (SEC31 homolog A, COPII component)
- GDF15 (growth differentiation factor 15)
- ARID4B (AT-rich interaction domain 4B)
- PUM2 (pumilio RNA binding family member 2)
- ZMYM2 (zinc finger MYM-type containing 2)
- RAB3GAP1 (RAB3 GTPase activating protein catalytic subunit 1)
- KMT2E (lysine methyltransferase 2E (inactive))
- NF1 (neurofibromin 1)
- KDM3A (lysine demethylase 3A)
- NAMPT (nicotinamide phosphoribosyltransferase)
- COG5 (component of oligomeric golgi complex 5)
- ESYT2 (extended synaptotagmin 2)
- PIGR (polymeric immunoglobulin receptor)
- GCC2 (GRIP and coiled-coil domain containing 2)
- USP3 (ubiquitin specific peptidase 3)
- MXI1 (MAX interactor 1, dimerization protein)
- BAIAP2L1 (BAR/IMD domain containing adaptor protein 2 like 1)
- VMP1 (vacuole membrane protein 1)
- RPL5 (ribosomal protein L5)
- RNF145 (ring finger protein 145)
- MMAB (metabolism of cobalamin associated B)
- WAC (WW domain containing adaptor with coiled-coil)
- TMEM123 (transmembrane protein 123)
- MATR3 (matrin 3)
- ARF4 (ARF GTPase 4)
- DDIT4 (DNA damage inducible transcript 4)
- LRPPRC (leucine rich pentatricopeptide repeat containing)
- ERRFI1 (ERBB receptor feedback inhibitor 1)
- ANXA2 (annexin A2)
- SLC38A2 (solute carrier family 38 member 2)
- PAN3 (poly(A) specific ribonuclease subunit PAN3)
- ERO1A (endoplasmic reticulum oxidoreductase 1 alpha)
- CNOT1 (CCR4-NOT transcription complex subunit 1)
- TM9SF3 (transmembrane 9 superfamily member 3)
- SETD5 (SET domain containing 5)
- JMJD1C (jumonji domain containing 1C)
- UBE2D3 (ubiquitin conjugating enzyme E2 D3)
- TFRC (transferrin receptor)
- CNOT2 (CCR4-NOT transcription complex subunit 2)
- MKLN1 (muskelin 1)
- SCD (stearoyl-CoA desaturase)
- GARS1 (glycyl-tRNA synthetase 1)
- ZSWIM6 (zinc finger SWIM-type containing 6)
- SBF2 (SET binding factor 2)
- ARIH1 (ariadne RBR E3 ubiquitin protein ligase 1)
- KITLG (KIT ligand)
- FHIP1A (FHF complex subunit HOOK interacting protein 1A)
- TSC22D2 (TSC22 domain family member 2)
- DERA (deoxyribose-phosphate aldolase)
- ATF4 (activating transcription factor 4)
- ANXA1 (annexin A1)
- COPB2 (coat protein complex I subunit beta 2)
- NFIA (nuclear factor I A)
- PIK3C2A (phosphatidylinositol-4-phosphate 3-kinase catalytic subunit type 2 alpha)
- HSD17B12 (hydroxysteroid 17-beta dehydrogenase 12)
- GBE1 (1,4-alpha-glucan branching enzyme 1)
- MON2 (MON2 regulator of endosome-to-Golgi trafficking)
- HSP90AB1 (heat shock protein 90 alpha family class B member 1)
- MBNL1 (muscleblind like splicing regulator 1)
- HMGCS1 (3-hydroxy-3-methylglutaryl-CoA synthase 1)
- PSME4 (proteasome activator subunit 4)
- FNBP1L (formin binding protein 1 like)
- SPAG9 (sperm associated antigen 9)

Set: Riluzole hydrochloride_LS 180
Riluzole hydrochloride perturbation in LS 180 cell line (Tahoe Therapeutics)
